JUN KO MOUSE GSE47898 CREEDSID GENE 3073 DOWN
Mus musculus (genes given as human orthologs), ChEA3 benchmark signatures

Content: genes that go down after a single transcription factor is knocked out, knocked down or overexpressed (GEO study)

Genes (209):
ABCB4, ABCD2, ABHD1, ACKR3, ACOT1, ACTA1, ADPRHL1, AFG2B, AJUBA, ALAS2, ALDH1L2, AMPD2, AMPH, ANGPTL4, ANKRD23, ANO4, ANP32A, AQP7, ARG1, ASB4, ASB5, B3GALT2, BBS12, BCHE, BDNF,
BEX1, BIK, BPGM, BTLA, CACNA1S, CALHM5, CASQ1, CAVIN4, CCDC146, CCDC91, CCL7, CCN1, CCNB1IP1, CD44, CELSR1, CHIC2, CHRNB3, CISH, CNKSR1, CNN1, COMT, CP, CPED1, CRELD2, CSRP1,
CTH, CTLA4, CUBN, CYP2R1, CYTH4, DCAF17, DCT, DDI1, DENND4B, DMD, DMKN, DNAJB5, DNAJC27, DYNC1LI1, DYSF, EBF3, ELOVL7, EN2, ERCC6, FAM110B, FAM13A, FAM216B, FBLIM1, FBP2, FKBP3,
FN3KRP, FREM2, FXYD3, GADD45G, GCK, GCNT7, GNB3, GPATCH11, GPR171, GRAP, GYPA, H2BC6, HEG1, HELB, HMGCS2, HNMT, HSP90B1, HUNK, HYPK, IER5, IFIT1, IGFBP3, INKA2, IRAK4, ITGB6,
ITGB8, JPT1, JPT2, JUN, KDELR2, KLHL40, KLHL41, KLHL42, KPNA2, KRT19, KRT222, KRT7, KRT8, LGALS4, LGI1, LRRCC1, LTB4R, MAP2K6, MCCC1, MEIG1, MEOX2, METTL24, MMP3, MOXD1, MR1,
MS4A10, MSS51, MYBPC2, MYH7, MYO1D, MYOT, NCF4, NCKAP5, NHERF4, NHLRC1, NINL, NME6, NPPB, NRAP, NUDT6, P4HA1, PAH, PARP16, PCNX4, PDE4D, PDIA4, PDK4, PHETA2, PIGF, PKDCC,
POU2AF1, PPBP, PPWD1, PRDM9, PRXL2B, PSAT1, PTPRE, PYHIN1, RAD1, RAPGEF4, RASGRP3, RASSF9, RBM34, RETSAT, RNF115, RNF125, RNF135, RSAD2, RSBN1, RSPO1, SAA3P, SCN4B, SCUBE2, SDF2L1, SERPINB2,
SH3RF2, SLC16A6, SLC18A2, SLC25A26, SLC25A34, SLC2A2, SLC38A4, SLC39A8, SLC43A1, SLC75A1, SLITRK4, SLMAP, SMCO1, SNAPC1, SORL1, SPP1, SPSB4, TAGLN, TCTA, TIMD4, TLR4, TMEM144, TMEM47, TPM2, TRIM16,
TSR2, TWF2, UBE2L6, UBQLN3, UCP3, UPK3B, WDR5B, ZFYVE26, ZKSCAN4
